# CRCGN015_MCF10A_48H:P01

Organism: Homo sapiens
Source: Harmonizome dataset Carcinogenome Chemical Perturbation Carcinogenicity Signatures
Set type: small molecule perturbation
Association: gene-small molecule perturbation associations by differential expression of gene following small molecule perturbation
Measurement: gene expression by L1000 assay

acedapsone 98.29 um perturbation at 48 h in MCF10A (Carcinogenome)

Increased expression (16):
- S100A4 (S100 calcium binding protein A4)
- TRIM13 (tripartite motif containing 13)
- CCDC85B (coiled-coil domain containing 85B)
- PRKCD (protein kinase C delta)
- AKR1C3 (aldo-keto reductase family 1 member C3)
- RRAGA (Ras related GTP binding A)
- C5 (complement C5)
- ZNF589 (zinc finger protein 589)
- HSBP1 (heat shock factor binding protein 1)
- SCAND1 (SCAN domain containing 1)
- AKR1C1 (aldo-keto reductase family 1 member C1)
- ID2 (inhibitor of DNA binding 2)
- UBQLN2 (ubiquilin 2)
- PPARG (peroxisome proliferator activated receptor gamma)
- SS18L2 (SS18 like 2)
- AGBL5 (AGBL carboxypeptidase 5)

Decreased expression (19):
- AKR7A2 (aldo-keto reductase family 7 member A2)
- TM9SF3 (transmembrane 9 superfamily member 3)
- AKR7A3 (aldo-keto reductase family 7 member A3)
- HPRT1 (hypoxanthine phosphoribosyltransferase 1)
- MACF1 (microtubule actin crosslinking factor 1)
- LINC02762 (long independently transcribed non-coding RNA 2762)
- SLC35A1 (solute carrier family 35 member A1)
- YTHDF1 (YTH N6-methyladenosine RNA binding protein F1)
- EIF5 (eukaryotic translation initiation factor 5)
- FOXF1 (forkhead box F1)
- MKNK1 (MAPK interacting serine/threonine kinase 1)
- EMC1 (ER membrane protein complex subunit 1)
- UBIAD1 (UbiA prenyltransferase domain containing 1)
- PWWP3A (PWWP domain containing 3A, DNA repair factor)
- PLK2 (polo like kinase 2)
- RELB (RELB proto-oncogene, NF-kB subunit)
- TTC38 (tetratricopeptide repeat domain 38)
- EIF5B (eukaryotic translation initiation factor 5B)
- BBS7 (Bardet-Biedl syndrome 7)
